Organism: Mus musculus
Source: Enrichr library Gene Perturbations from GEO
Set type: genes differentially expressed after knockdown, knockout, mutation or overexpression of the named gene
Resource: http://www.ncbi.nlm.nih.gov/geo/

Up-regulated or higher (308):
Esx1, Krt73, Grip2, Fxr2, Gm16867, Kif7, Pex16, Pgam2, Tmem45a, Mir1199, Irx3, BC016548, Slco1c1, Tmppe, Or4e2, Cuzd1, C030015A19Rik, Psors1c2, Cyp8b1, Gtpbp6, Shd, Lce3c, Inmt, Crhr1, Insig1,
Apobr, Tbck, Ptprn, Myh8, Cd300lg, Tgm5, Elovl4, Ltc4s, A430105J06Rik, Myl1, Top3a, Tmem270, Ankrd61, 1810018F18Rik, AA408456, Gm5112, 3110070M22Rik, 1700071K01Rik, Tnnt3, Erdr1x, Serpina3n, D7Ertd481e, 4921525D07Rik, Tgm1, Zdhhc12,
Cyp26a1, Lce1a2, Atp6v1b1, Omp, Rrp9, 8430426J06Rik, Mfsd2a, Magea7-ps, Baiap3, Scgb2b20, A230051N06Rik, Wfdc12, Abca2, Gamt, Tex44, Prss51, Lct, Gpr61, 2310065H11Rik, Apol6, Fsd1, AI426330, Gm14133, Odad1, Tnnc2,
Lexis1, Tmem267, Sh2d6, 4930528D03Rik, GM19831, Mylpf, Stfa3, Xkr6, Lce1c, Serpine1, LOC552911, 1700010B09Rik, B230114P17Rik, Dsc1, E2f2, 2310040G07Rik, Defb4, Gys1, Pvalb, Sall2, H3c10, Dsc3, 2310001K24Rik, Krt71, Myh1,
Tmem132e, Serpinb3c, Cfd, 1700034E13Rik, D2Ertd623e, Cidec, Rnf208, C78760, Prss46, Prkcq, Nrn1l, Celf6, Lgals7, Gm9947, Serpind1, Hoxa7, Rasl11a, Ccdc13, 1700023D09Rik, Cyp4f14, Mt2, Ggt1, Dync2i1, 4930449C09Rik, D3Wsu167e,
Gm10710, 4930484H19Rik, E530011L22Rik, Gdf11, Etnk2, Lypd5, Klrk1, Dapl1, Cytl1, Il12a, Klk1b21, Hoxd9, Nr0b2, 4733401D01Rik, Clcnka, Mug3-ps, Lipm, Lypd3, Gdf2, Glb1l2, A630023A22Rik, 2900057H02Rik, Vsig4, Lrriq4, Cyp2e1,
Mup5, Lamc3, Cldn6, Creb3l3, Acap3, AI481207, Mia, Lce1h, 4931403M11Rik, Vipr2, A530088E08Rik, Sprr5, Ackr4, 4921515L22Rik, Hrnr, Rbmxl2, 1700082M22Rik, Gpr151, Tmem67, 3110045C21Rik, 4933428P19Rik, 1810008B01Rik, Tigd3, Gm94, 1500002C15Rik,
GM3601, Vxn, Kcnv2, Klk7, Gfra3, D430018E03Rik, Padi2, H2ac23, Them5, Zfp64, Pla2g4e, Sdr16c6, LOC100504614, Fbxo10, Fabp5, Ca14, Klhl35, Mc5r, Serpina10, Cd207, Cst6, Gm550, Flg, Gm9946, D5Ertd163e,
4930430O22Rik, Sbsn, Nphs1os, Tubb3, Slc1a4, Tcl1b3, Gm15471, Wdtc1, Lmcd1, Cyp2c70, Fndc5, Mmp8, Phlda2, E130317F20Rik, AI662168, Itga9, Nr4a1, Acat3, AY761184, Slc38a12, Hmgn2-ps1, Gp9, Mup7, Yod1, Tm4sf4,
Gm13075, Lrrc23, Cacna2d3, Adipoq, Col17a1, Mcemp1, Zfp688, 2900057B20Rik, Slc3a1, Tnfrsf13c, 3110056J03Rik, Ca3, Loricrin, Etv2, Capn12, Ropn1, Hal, Cyp2c54, Lce1a1, 4833405L11Rik, Mela, Lce1f, 4930442G15Rik, Myl3, Grhl3,
3021401N23Rik, Bpifa5, Syt5, Mt4, D11Ertd49e, Prl2c2, Gm11175, Lipk, Ccl12, Defb6, Capns2, Lpo, Mcpt2, GM4250, D19Ertd744e, Pthlh, D430040D24Rik, D5Ertd615e, 3010001F23Rik, Plut, Fam243, P2rx5, Ifi27l2a, AU041480, 4930405H06Rik,
Ccn3, Smc2os, Fam81a, Egr3, 1700110K17Rik, Hyal4, 9430064I24Rik, Ang4, Sdr16c5, Mid1, Prl8a2, Scrn2, H1f10, Aldh3a1, 4933405L10Rik, Syndig1, Retnlb, 4930579G18Rik, Mmp3, Crybb2, Spata4, 4933437I04Rik, Sprr1b, Osbpl10, Rtbdn,
Zfp85os, Unc5a, Coch, Cimip2a, LOC100048884, Dhdh, Mrgpre, Dpm3

Down-regulated or lower (291):
0610040A22Rik 1110003F02Rik 1700001G11Rik 1700001L05Rik 1700020L24Rik 1700036A12Rik 1700121N20Rik 1810062O18Rik 2310015D24Rik 2310040G24Rik 2310079G19Rik 2610021A01Rik 2810040C05Rik 2810047C21Rik1 2810408B13Rik 3110018I06Rik 4733401A01Rik 4930422I22Rik 4930432B10Rik 4930447K03Rik 4930517E11Rik 4930519P11Rik 4930555G07Rik 4930556N13Rik 4930571K23Rik
A130071D04Rik A230038B01Rik A230107N01Rik A430110A21Rik A4galt A630052C17Rik AA407787 Aasdh Ccr10 Acox2 Adgrg5 AI747448 AI854517 Ajuba Ak2 Alpk3 Amelx Angel1 Apol9b AU014972 AU043392 B230117O15Rik B3gnt8 Bach2 BC028454
BC048546 BC053393 BC089491 Bfsp2 Bid Bub1 C1ql1 C230066G23Rik C530005A16Rik C77949 C79818 C85328 Caly Ccdc162 Ccdc185 Ccl20 Ccl5 Ccne1 Cd3d Cd3e Cd3g Cep85 Chrna1 Clca2 Clhc1
Cndp2 Col8a2 Cpne6 Crybb3 Csf3r Ctdspl Cxcl17 Cxcl5 D15Ertd509e D17Ertd763e D5Ertd615e D5Wsu148e D730035F11Rik D7Ertd59e D930023I05Rik Dchs1 Ddx60 Depdc1a Dhtkd1 Dio3os Dmp1 Dnah5 E030011O05Rik E430016F16Rik Ear12
Ecel1 Efhd2 Egr4 Elane Eldr Epha2 Epm2a Eppin Erap1 Ercc6 Esm1 F630007L15Rik Fam219aos Fbxl18 Fgl1 Fnip2 Fscn3 Gbp10 Gbp2b Rgs16 Glycam1 Gm11544 Gm12669 Gm15408 Gm15848
Gm19569 Gm38457 GM5085 Gm9779 Gm9856 Gng7 Gpatch3 Gpr3 Grifin Grk4 Grm4 Gzma Has1 Hba-a1 Hey1 Hoxc4 Hsf5 Hsh2d Hspb7 Htr6 Ido1 Ifit1 Ifit1bl1 Ifit1bl2 Igf2bp2
Ighv14-2 Igk-V21 Igkc Igkv15-103 Igkv4-72 Igkv6-15 Igkv6-20 Igkv6-25 Il18bp Il1f10 Iqcc Isg15 Isx Izumo1r Jsrp1 Khdrbs1 Klc3 Klf1 Klhl30 Klk8 Krt6b Krt84 Krtap13-22 Krtap5-5 Lbhd2
Lce3a LOC100504898 LOC433053 LOC544903 Ltf Lurap1 Mamld1 Mapk8ip1 Med18 Mettl14 Mettl5os Mmp7 Mpp3 Mt3 Muc1 Mx1 Myd88 Myh7 Myom3 Nat8 Nckap5l Ninj2 Nkg7 Npc1l1 Nr1h4
Nup107 Oasl2 Or1e36-ps1 Or8b12i Orai2 Oscp1 Pabpc2 Padi1 Pafah2 Pcdhac1 Pcdhb13 Pdpn Pipox Pkhd1 Plekhd1os Pmfbp1 Prame62 Cap1 Ptk7 Ptprcap Ptprr Rab30 Reg3d Ren1 Rgl3
Rhbdf2 Rhbg Ribc2 Rprml S100g Scgb3a2 Scml2 Sele Sema6b Serpinf2 Sgca Sgk2 Sh2d2a Shcbp1 Shf Shisal1 Shisal2b Slc10a2 Slc17a7 Gda Slc30a10 Slc34a1 Slc34a3 Smpdl3b Snhg3
Sobp Spata6l Speer4f1 Spi15 Sprr2f Ssmem1 Sts Sun5 Tafa5 Tango6 Tead2 Tet3 Tlr6 Tm4sf5 Tmem190 Tmem198 Tmem275 Tmem61 Tnfrsf17 Trex2 Trim40 Trim43a Trpv6 Tspo2 Ube3d
Ugt2b36 Vgll2 Vpreb3 Wipf3 Wnt10a Wnt2b Wnt3a Xlr3b Xlr4c Zbp1 Zdhhc1 Zdhhc25 Zfp189 Zfp957 Zfp979 Zgrf1

Set: Myd88 KO mouse GSE19793 sample 1128
Study: GSE19793
